# phenacetin-2832

Organism: Homo sapiens
Source: Harmonizome dataset CMAP Signatures of Differentially Expressed Genes for Small Molecules
Set type: small molecule perturbation
Association: gene-small molecule associations by differential expression of gene following small molecule perturbation
Measurement: gene expression by microarray

Increased expression (100):
- AFDN (afadin, adherens junction formation factor)
- AKAP8L (A-kinase anchoring protein 8 like)
- ALDH6A1 (aldehyde dehydrogenase 6 family member A1)
- AMFR (autocrine motility factor receptor)
- ANP32A-IT1 (ANP32A intronic transcript 1)
- ASAP3 (ArfGAP with SH3 domain, ankyrin repeat and PH domain 3)
- ATM (ATM serine/threonine kinase)
- ATP10B (ATPase phospholipid transporting 10B (putative))
- ATP6V1C1 (ATPase H+ transporting V1 subunit C1)
- BMP8B (bone morphogenetic protein 8b)
- CASP2 (caspase 2)
- CBL (Cbl proto-oncogene)
- CCDC68 (coiled-coil domain containing 68)
- CD83 (CD83 molecule)
- CDKAL1 (CDKAL1 threonylcarbamoyladenosine tRNA methylthiotransferase)
- CFLAR (CASP8 and FADD like apoptosis regulator)
- CLEC4A (C-type lectin domain family 4 member A)
- CNN1 (calponin 1)
- CREBZF (CREB/ATF bZIP transcription factor)
- CTBP2 (C-terminal binding protein 2)
- CYP26B1 (cytochrome P450 family 26 subfamily B member 1)
- CYP3A4 (cytochrome P450 family 3 subfamily A member 4)
- DEPDC5 (DEP domain containing 5, GATOR1 subcomplex subunit)
- DFFB (DNA fragmentation factor subunit beta)
- DGKE (diacylglycerol kinase epsilon)
- DHRS12 (dehydrogenase/reductase 12)
- DIO2 (iodothyronine deiodinase 2)
- DMRT1 (doublesex and mab-3 related transcription factor 1)
- EHBP1L1 (EH domain binding protein 1 like 1)
- ETV6 (ETS variant transcription factor 6)
- FGFR1 (fibroblast growth factor receptor 1)
- FOXN3 (forkhead box N3)
- GINS4 (GINS complex subunit 4)
- GLB1L (galactosidase beta 1 like)
- GNL3L (G protein nucleolar 3 like)
- HOXC10 (homeobox C10)
- IFNAR1 (interferon alpha and beta receptor subunit 1)
- IGHMBP2 (immunoglobulin mu DNA binding protein 2)
- INPP1 (inositol polyphosphate-1-phosphatase)
- IRF2BP1 (interferon regulatory factor 2 binding protein 1)
- IRS2 (insulin receptor substrate 2)
- JAG1 (jagged canonical Notch ligand 1)
- JHY (junctional cadherin complex regulator)
- KCNIP1 (potassium voltage-gated channel interacting protein 1)
- KMT2A (lysine methyltransferase 2A)
- LAMA4 (laminin subunit alpha 4)
- LEPR (leptin receptor)
- LRP2 (LDL receptor related protein 2)
- MAGEF1 (MAGE family member F1)
- MCC (MCC regulator of Wnt signaling pathway)
- MED18 (mediator complex subunit 18)
- MEX3D (mex-3 RNA binding family member D)
- MITF (melanocyte inducing transcription factor)
- MPP3 (MAGUK p55 scaffold protein 3)
- N4BP1 (NEDD4 binding protein 1)
- OGA (O-GlcNAcase)
- ONECUT2 (one cut homeobox 2)
- OR12D2 (olfactory receptor family 12 subfamily D member 2)
- OR2B6 (olfactory receptor family 2 subfamily B member 6)
- PARD6B (par-6 family cell polarity regulator beta)
- PCDHGB5 (protocadherin gamma subfamily B, 5)
- PCM1 (pericentriolar material 1)
- PER1 (period circadian regulator 1)
- PHC3 (polyhomeotic homolog 3)
- PHLDA1 (pleckstrin homology like domain family A member 1)
- PLCD1 (phospholipase C delta 1)
- PMS2P2 (PMS1 homolog 2, mismatch repair system component pseudogene 2)
- PPFIA3 (PPFI scaffold protein A3)
- PRDX2 (peroxiredoxin 2)
- PRKDC (protein kinase, DNA-activated, catalytic subunit)
- RALGPS2 (Ral GEF with PH domain and SH3 binding motif 2)
- RARA (retinoic acid receptor alpha)
- RB1 (RB transcriptional corepressor 1)
- RBP4 (retinol binding protein 4)
- RNF125 (ring finger protein 125)
- RNF19B (ring finger protein 19B)
- RNFT1 (ring finger protein, transmembrane 1)
- SH3BP2 (SH3 domain binding protein 2)
- SHFL (shiftless antiviral inhibitor of ribosomal frameshifting)
- SMC4 (structural maintenance of chromosomes 4)
- SPTLC2 (serine palmitoyltransferase long chain base subunit 2)
- SUGP2 (SURP and G-patch domain containing 2)
- SUZ12P1 (SUZ12 pseudogene 1)
- SYNGR1 (synaptogyrin 1)
- TEP1 (telomerase associated protein 1)
- TGFBR1 (transforming growth factor beta receptor 1)
- TMCC2 (transmembrane and coiled-coil domain family 2)
- TMT1A (thiol methyltransferase 1A)
- TRAK1 (trafficking kinesin protein 1)
- TRIB2 (tribbles pseudokinase 2)
- UBQLN4 (ubiquilin 4)
- USP34 (ubiquitin specific peptidase 34)
- WDR76 (WD repeat domain 76)
- WHRN (whirlin)
- XRCC2 (X-ray repair cross complementing 2)
- ZMYND8 (zinc finger MYND-type containing 8)
- ZNF155 (zinc finger protein 155)
- ZNF451 (zinc finger protein 451)
- ZNF652 (zinc finger protein 652)
- ZNF862 (zinc finger protein 862)

Decreased expression (100):
TOM1, TH, ULBP2, MUM1, VGF, RFNG, SRPX, VWA1, ZNF10, TWF2, SLC2A6, ZNF8, CPPED1, LOC202181, MAP4K2, ARC, RPGR, GASK1B, MB, ABHD4, SIRT2, H2BC4, GLB1L2, KIAA0319L, ZNF816,
ZNF532, ZNF586, TTLL1, CLDN15, GATA4, FKBP10, EDC4, TRAPPC14, SGTA, SPAG4, RAB36, PRPH, KCNN4, C3, SPON2, RASAL1, RAB33B, CDK3, SLC44A1, LRRC61, DUSP2, ZBTB48, PHEX, B9D2, GPR143,
GTF3C5, B4GALNT1, CUZD1, CLCN2, P3H4, USP20, CGREF1, PITX2, MXD3, CTNNBIP1, DYRK3, USP6NL, GPR87, FSTL3, APOBEC3B, KLHL36, OGFRL1, NUDT18, CHST7, GDAP1, ZKSCAN3, ZBTB44, POLL, GALE, VAV1,
SLC25A23, SMARCAL1, TRMT2A, IL15RA, VASH2, CORT, IFT74, TMC7, TRAIP, LPXN, H4C4, MT1H, TCTN2, ZFP69B, ATG16L1, CA5BP1, DMTN, TFF2, KMT5A, IFI35, ZDHHC11, PRSS22, ZNF204P, GLS2, SETD1A
